Organism: Homo sapiens
Source: Harmonizome dataset Carcinogenome Chemical Perturbation Carcinogenicity Signatures
Set type: small molecule perturbation
Association: gene-small molecule perturbation associations by differential expression of gene following small molecule perturbation
Measurement: gene expression by L1000 assay

Increased expression (7):
LAGE3 TNIP1 UBQLN2 DNMT3A METRN SLC75A1 ADO

Decreased expression (8):
- ALDH1A1 (aldehyde dehydrogenase 1 family member A1)
- TM9SF3 (transmembrane 9 superfamily member 3)
- CXADR (CXADR cell adhesion molecule)
- TUBB6 (tubulin beta 6 class V)
- SNX7 (sorting nexin 7)
- CD58 (CD58 molecule)
- PSMD10 (proteasome 26S subunit, non-ATPase 10)
- FOXJ3 (forkhead box J3)

Gene list: CRCGN015_HEPG2_48H:D10
metronidazole 103.49 um perturbation at 48 h in HEPG2 (Carcinogenome)
